Gene list: BRD-K41859756_-666_HEPG2_6.0_h_10.0_um
Species: Homo sapiens
Database: Harmonizome dataset LINCS L1000 CMAP Signatures of Differentially Expressed Genes for Small Molecules
Set type: small molecule perturbation
Association: gene-small molecule associations by differential expression of gene following small molecule perturbation
Measurement: gene expression by L1000 assay

Increased expression (63):
1060P11.3, AARS1, ANXA6, ASNS, BAG3, BASP1, BTG1, CCL5, CCND2, CEBPG, CLIC4, COL1A1, DDIT3, DDIT4, DNAJB1, DNAJB9, EDEM1, FKBP14, GARS1, GFPT1, HERPUD1, HLA-DQA1, HSPA1A, HSPA5, HSPA6,
HSPA8, HSPB1, HSPH1, HYOU1, IGHD, IGHM, IGKV4-1, IGLV2-23, IGLV3-19, IL32, IL7R, ITM2A, JCHAIN, JMJD6, KDELR2, MARS1, MTHFD2, NIBAN1, NUCB2, OAT, POU2AF1, RAD9A, RGCC, RGS1, SEL1L3,
SERP1, SERPINH1, SLC2A3, SLC7A11, SOX9, SPINK1, SRGN, TPD52, TRIB3, WIPI1, XPOT, YARS1, YPEL5

Decreased expression (26):
ADH1B ADH5 ALDH1A3 CCN1 CCND1 CDC20 CP CXADR CYB5A FABP4 GPD1L GPM6A HLF IER3 KRT17 LGALS3 LMO3 MMP3 NLRP2 NRN1 NTS POLE2 RPS6KA1 TCTA TFF3
TOX3
